Gene set: BRD-K59058766_-666_MCF7_24.0_h_10.0_um
Species: Homo sapiens
Database: Harmonizome dataset LINCS L1000 CMAP Signatures of Differentially Expressed Genes for Small Molecules
Set type: small molecule perturbation
Association: gene-small molecule associations by differential expression of gene following small molecule perturbation
Measurement: gene expression by L1000 assay

Increased expression (63):
1060P11.3 ANXA4 ARL14 CALML5 CAV1 CD40 CDH11 CEACAM6 COMP COXFA4L2 CYP51A1 DDIT4 DUSP4 DUSP5 DUSP6 ENO2 EZR FADS2 FBLN1 FDFT1 GLUL GSE1 H2BC8 HMGCR HMGCS1
HPGD HSPA2 IFI27 IL1R2 INSIG1 KLF6 KRT19 KRT20 KRT6B LDLR LRRC15 MAFF MAOA MAP7 MCOLN1 MTSS1 MXI1 PAPSS1 PERP PIM1 PLPP3 PPIC QPCT RIOK3 RNF128
S100P SLC12A2 SLC2A6 SQLE ST3GAL5 SULF1 TOX3 TPSAB1 TPSB2 TRIB2 TSPAN8 TUFT1 VEGFA

Decreased expression (15):
- ARMCX3 (armadillo repeat containing X-linked 3)
- BST2 (bone marrow stromal cell antigen 2)
- CLINT1 (clathrin interactor 1)
- DCPS (decapping enzyme, scavenger)
- DEFB1 (defensin beta 1)
- GNAS (GNAS complex locus)
- GSTM3 (glutathione S-transferase mu 3)
- LPL (lipoprotein lipase)
- LTF (lactotransferrin)
- LYPD1 (LY6/PLAUR domain containing 1)
- MT1F (metallothionein 1F)
- MT1HL1 (metallothionein 1H like 1)
- MT2A (metallothionein 2A)
- TACC3 (transforming acidic coiled-coil containing protein 3)
- TFPI2 (tissue factor pathway inhibitor 2)
